Set: fosfosal-2997
Species: Homo sapiens
Database: Harmonizome dataset CMAP Signatures of Differentially Expressed Genes for Small Molecules
Set type: small molecule perturbation
Association: gene-small molecule associations by differential expression of gene following small molecule perturbation
Measurement: gene expression by microarray

Increased expression (99):
ABCB6, ABHD6, ACSM1, AHCYL1, ALDH1L1, APAF1, APOC1, APPBP2, ARL2BP, ASB1, ATP1A3, BORCS6, C1QTNF1, CCSER2, CD247, CD300C, CDC42, CEACAM7, CHRNE, CIDEC, CNNM4, COX6A2, CRTC1, CSNK1G1, CTC1,
CXCL3, DCN, DNAJA4, DOCK5, DTX2P1-UPK3BP1-PMS2P11, E2F2, EFNB3, ESR2, EXT1, FHL1, FLRT2, FOXC1, FOXG1, FSCN3, GAD1, GAD2, GRIK1, GUCY1A2, H2BC4, HIPK3, HLA-DQB2, HOXB3, HPSE2, IFI44, IGFBP2,
INF2, IRF4, KIR2DL1, MAB21L2, MDM2, MEFV, MMP14, MTSS1, MYO15B, MYOM1, MYOZ3, NEU3, NFKBIL1, NPY6RP, NXPE4, ODAD2, OR1A2, PDLIM4, PDLIM7, PGK2, PMEPA1, PRSS8, PTGES, PURG, RAB40AL,
RASAL1, RNF122, RNF17, RYR1, SCG3, SEMG2, SH3TC1, SNAPC2, SRPX2, SSTR4, STEAP4, STS, SYDE1, TNK2, TRPM3, TSC2, VAMP5, VSX1, WDR62, WFDC2, XCR1, ZKSCAN5, ZNF440, ZNF500

Decreased expression (97):
- LY6E (lymphocyte antigen 6 family member E)
- PITX2 (paired like homeodomain 2)
- FBXO3 (F-box protein 3)
- PPDPF (pancreatic progenitor cell differentiation and proliferation factor)
- NDE1 (nudE neurodevelopment protein 1)
- PAQR4 (progestin and adipoQ receptor family member 4)
- KLHL36 (kelch like family member 36)
- CACNB4 (calcium voltage-gated channel auxiliary subunit beta 4)
- RARS1 (arginyl-tRNA synthetase 1)
- APBB1IP (amyloid beta precursor protein binding family B member 1 interacting protein)
- PLCB3 (phospholipase C beta 3)
- NT5DC3 (5'-nucleotidase domain containing 3)
- SRD5A3 (steroid 5 alpha-reductase 3)
- BAG4 (BAG cochaperone 4)
- SYNC (syncoilin, intermediate filament protein)
- MYL5 (myosin light chain 5)
- DZANK1 (double zinc ribbon and ankyrin repeat domains 1)
- EBF2 (EBF transcription factor 2)
- CHRNB1 (cholinergic receptor nicotinic beta 1 subunit)
- SPATA2L (spermatogenesis associated 2 like)
- LOC100287590
- SFMBT1 (Scm like with four mbt domains 1)
- LAIR2 (leukocyte associated immunoglobulin like receptor 2)
- HNRNPA3P1 (heterogeneous nuclear ribonucleoprotein A3 pseudogene 1)
- ZSCAN16 (zinc finger and SCAN domain containing 16)
- ERAP2 (endoplasmic reticulum aminopeptidase 2)
- SLC16A6 (solute carrier family 16 member 6)
- CIAO3 (cytosolic iron-sulfur assembly component 3)
- FOXRED2 (FAD dependent oxidoreductase domain containing 2)
- LTBP2 (latent transforming growth factor beta binding protein 2)
- CDR2L (cerebellar degeneration related protein 2 like)
- CCNJ (cyclin J)
- PGM3 (phosphoglucomutase 3)
- PRO2964
- TMEM120B (transmembrane protein 120B)
- HIVEP3 (HIVEP zinc finger 3)
- GCH1 (GTP cyclohydrolase 1)
- CCL4 (C-C motif chemokine ligand 4)
- GBP2 (guanylate binding protein 2)
- DKK2 (dickkopf Wnt signaling pathway inhibitor 2)
- DEPDC5 (DEP domain containing 5, GATOR1 subcomplex subunit)
- CD82 (CD82 molecule)
- SLC44A1 (solute carrier family 44 member 1)
- HDAC7 (histone deacetylase 7)
- GNL3LP1 (G protein nucleolar 3 like pseudogene 1)
- GALK1 (galactokinase 1)
- XYLT2 (xylosyltransferase 2)
- STEEP1 (STING1 ER exit protein 1)
- OR2F1 (olfactory receptor family 2 subfamily F member 1)
- RTL10 (retrotransposon Gag like 10)
- CLDN3 (claudin 3)
- SPR (sepiapterin reductase)
- MAP4K2 (mitogen-activated protein kinase kinase kinase kinase 2)
- ZNF668 (zinc finger protein 668)
- PRMT7 (protein arginine methyltransferase 7)
- RAC3 (Rac family small GTPase 3)
- NCKAP1L (NCK associated protein 1 like)
- SCAI (suppressor of cancer cell invasion)
- CKB (creatine kinase B)
- SLC29A3 (solute carrier family 29 member 3)
- L2HGDH (L-2-hydroxyglutarate dehydrogenase)
- TNFSF9 (TNF superfamily member 9)
- FLT4 (fms related receptor tyrosine kinase 4)
- PITPNM1 (phosphatidylinositol transfer protein membrane associated 1)
- FAM53B (family with sequence similarity 53 member B)
- CRYGC (crystallin gamma C)
- NCS1 (neuronal calcium sensor 1)
- CCDC198 (coiled-coil domain containing 198)
- APBB3 (amyloid beta precursor protein binding family B member 3)
- LIME1 (Lck interacting transmembrane adaptor 1)
- BBS7 (Bardet-Biedl syndrome 7)
- DENND5B (DENN domain containing 5B)
- ISG15 (ISG15 ubiquitin like modifier)
- DYRK3 (dual specificity tyrosine phosphorylation regulated kinase 3)
- CCS (copper chaperone for superoxide dismutase)
- RPL13P5 (ribosomal protein L13 pseudogene 5)
- MBL1P (mannose binding lectin 1, pseudogene)
- ZNF32 (zinc finger protein 32)
- SLPI (secretory leukocyte peptidase inhibitor)
- DNAL4 (dynein axonemal light chain 4)
- H1-6 (H1.6 linker histone, cluster member)
- BTF3P12 (basic transcription factor 3 pseudogene 12)
- AUH (AU RNA binding methylglutaconyl-CoA hydratase)
- BTF3P11 (basic transcription factor 3 pseudogene 11)
- DNAAF2 (dynein axonemal assembly factor 2)
- DNAJC17 (DnaJ heat shock protein family (Hsp40) member C17)
- TUT1 (terminal uridylyl transferase 1, U6 snRNA-specific)
- MBNL3 (muscleblind like splicing regulator 3)
- DSPP (dentin sialophosphoprotein)
- PBOV1 (prostate and breast cancer overexpressed 1)
- STARD3 (StAR related lipid transfer domain containing 3)
- ZDHHC24 (zDHHC palmitoyltransferase 24)
- AP5S1 (adaptor related protein complex 5 subunit sigma 1)
- TRPV6 (transient receptor potential cation channel subfamily V member 6)
- MANSC1 (MANSC domain containing 1)
- IFT81 (intraflagellar transport 81)
- CST3 (cystatin C)
